Organism: Homo sapiens
Source: Enrichr library RummaGEO DrugPerturbations 2025 (part 2 of 2)
Set type: genes differentially expressed after treatment with a drug or compound
Resource: https://rummageo.com/

Down-regulated or lower, continued:
CISD2, SMIM19, TOMM40, SLC39A7, NCAPH2, TMEM35B, IFT70A, TBC1D22A, DIS3L, YWHAH, NCOA5, LTAP1, ALPK2, TGFBI, TMED5, CCNA2, PAPSS2, HOMER3, KLF9, TPI1, GSAP, IFNAR1, HGSNAT, PRPF38A, OVCA2,
P3H3, ITGBL1, P3H2, APOBEC3C, BMP1, CD1D, EIF4B, MUTYH, CERCAM, RABL3, SRSF2, LNPEP, CLN5, ELOF1, SEM1, GPX1, PHGDH, PARP10, PDE5A, KDELR1, CDH11, GMFG, DMAC1, SPOCD1, EFEMP2,
RTL8A, FIS1, DMAC2, WDR1, SORBS3, SRSF6, STX10, PMF1-BGLAP, DDX47, UQCRC1, NUP62, CNRIP1, GET1, BDH2, ALG3, PAICS, MLLT6, OLR1, CTSS, HSPA14, TMX4, TMBIM4, IKBKB, CALHM5, RHOBTB1,
COL6A1, ATP10A, RPL19, FKBP9, ZNF415, MCM3, FSAF1, PLAU, CDCA7, CASP1, ASPM, TMEM167A, HNRNPK, CFAP68, LBR, NDC80, COX7B, LYPD6B, PISD, SEMA3A, UROD, MYDGF, NAGLU, NUTF2, UQCRQ,
GPD2, JAGN1, RNASEH1, LIF, PNRC2, TMBIM1, TMSB4X, PARP9, TK2, BRIX1, PBX2, MRPL54, CCNB2, EIF1AY, NEK6, PSMG4, PSMC3, MPPED2, AURKA, PPIL2, DHX15, DTX3L, SIRPA, GORASP2, MATN2,
ZNF655, FECH, TRIM13, IL7, ST3GAL1, PTBP2, MECOM, TTF2, GPAT3, XRCC6, PSME3IP1, CFDP1, PXDN, TCF25, HFE, IKBKE, RXRA, SLC35B2, LRP8, SMIM30, MZT1, ANAPC13, FOXF1, CD44, CNN3,
ARPC2, CLEC1B, ARHGAP28, FASN, ACACA, YWHAE, BTBD6, RANGAP1, ATOH8, RAB31, GJA1, SLC9A8, TPM4, SELENBP1, DDRGK1, BID, DCAKD, NNT, CD47, GABARAP, LARS1, SNAI2, TSPAN17, PSMA3, HECW1,
PSMA7, SDF4, H2AZ1, GPR176, NDC1, SPAG7, STEAP2, CCDC71L, TNS2, CELSR3, SKA2, IGFBP6, PGLS, PIR, TAPBP, ATXN7L3, L3MBTL2, MTG2, MAZ, PRR3, SEC11A, RBCK1, COMMD7, IKBIP, ANXA6,
URGCP, AKT1S1, DPYSL2, SAMD9L, MRPL34, AMZ2, GGT5, PNKD, SF3B3, LAMA4, TMEM87A, BIVM, IFI44, SLC25A6, ARSD, NPEPPS, ARPC5, PHTF1, OTUB1, POLR1A, WDR4, HIBADH, LMNB2, SNRPB2, SYPL1,
VCAM1, PCID2, KAT2A, NOL3, THRAP3, LPAR1, KRT81, TCEA2, CLIC1, IRF9, ALG14, NPRL2, SLC25A13, CDCA5, PRMT1, MYD88, DNTTIP1, PLXNA2, PES1, HNRNPUL1, CARS2, MRPL40, IARS2, DDX5, GALNT9,
CYP4F11, PBDC1, NSMAF, IRX1, FGF13, SUN2, COL12A1, COL1A2, SULT1A1, TIMM13, PRDX1, MSL1, GINS1, COL5A2, MYLK, RFWD3, SNTB1, EIF4E2, FN1, SH2D4A, AKAP10, PARP3, ATP10D, LEPROTL1, TMED1,
SMARCAD1, RPL13A, TMEM64, ATPAF1, WNT5B, RBMX, DUSP4, FTO, RANBP1, GINS2, ITGA11, CBR3, PITPNB, NOL11, NUSAP1, SAMD9, LAMC1, AKAP6, ALG5, VPS72, ERGIC3, MCM8, RTF2, CCN4, CZIB,
VPS25, DSE, CBFB, LMAN2, CTDNEP1, HOXD8, BRD1, C5orf15, ZFX, TTC17, CUL1, KIRREL1, HDAC9, ARHGAP11A, TXNDC15, SLIT2, PRSS23, PREX2, ELL2, MMP2, S100A13, SPCS2, NAAA, RFLNB, LGALS3BP,
PLK1, KANK1, PHB2, SEC61B, CUTA, STRIP1, APOBEC3G, HLA-DMA, SYNDIG1, KTI12, SMARCA4, PCDHB16, TMEM9, CARNMT1, MDK, SCO1, TXNDC5, TREX1, NPTX1, CAPZA1, PCDHB14, ELP3, ITPRID2, RAC2, UBA7,
FKBP7, CDCA3, USP5, PRMT6, NCAPD2, EXOC4, SFXN1, CUEDC1, SPIDR, TMEM258, PFN2, IL27RA, TMEM230, ATP5PB, ZDHHC2, SRRT, AURKAIP1, GRWD1, DHCR24, ASPH, CPNE1, ZNHIT1, SLC9D1, TMEM101, ALX4,
TMEM11, TUBA1C, INTS10, SNRPD2, TMEM132B, RABAC1, AKR1B1, EIF5AL1, DPYD, EFTUD2, CYP4V2, PFN1, CUL4A, ESCO2, STRN4, SNRNP70, LARS2, RASL11A, TACO1, AHRR, RBM39, LDHB, HLA-DRB3, NUP50, DUT,
CYB561A3, CSF1, MTX1, CDC42SE1, CXCL12, CDK4, SMG8, SYNCRIP, DPYSL3, PPIC, TUBB, STEAP1, TGFBR2, CALD1, COPS8, RPL26, ZNF300, ARF3, MTA2, SRI, RNF150, DRAM2, TOR1A, CNOT7, PARP12,
DDX39B, USP24, RAB13, NUP205, TAPBPL, RECQL, XRCC1, OSTC, SDHC, RPS6, MACROH2A1, PIGW, LRRN2, ANGPT1, PPIB, ZBED1, LAMB1, C1R, ASH2L, PSMB4, POMGNT1, SSR2, KLHDC3, AGPAT5, TRIP13,
PBK, PLGRKT, ATP5F1A, TEAD2, SLFN5, CPT2, PSMB5, RPL5, ZZZ3, PLEKHA4, SLC2A3, DTD1, RAB5C, SMIM10L1, OBSL1, PTPRM, ERLIN2, ERI3, G6PC3, TNFRSF14, ZNF738, SLC25A24, LIMK1, AKR1C1, AKR1B10,
R3HCC1, UBE2D3, BABAM1, AREG, CLMP, NASP, FUBP1, NDRG1, RPL34, SLC15A3, ARF5, PKNOX1, MAPK12, C5orf24, IL12RB1, TSPAN7, PCOLCE, GBP4, RPL23, GATAD1, C5orf34, FBN1, B4GALT5, RAB43, QARS1,
HLA-DRA, USP21, JADE2, PNPO, EYA1, B2M, RHEB, CD151, COPZ1, DPH2, PDHX, ANTXR1, CNOT9, CBX5, TRMU, CCAR2, WBP11, PAAF1, ABCG2, B4GALT2, TRA2B, BST2, PDLIM2, COL4A1, MARVELD1,
DECR1, CD99, TMEM14C, AKR1C2, BCKDHA, DEAF1, GOT2, KATNAL1, RCC1, HNRNPD, AURKB, STT3A, HNRNPR, DLG1, ATP5MC2, NDUFAF5, AK5, RDH10, CAPN2, TDO2, STK36, SYDE1, B3GNT9, NUP37, ABCE1,
OXCT1, VDAC1, ADAMTS1, TPX2, SERPINB6, GLOD4, TP53, LPAR6, ZBTB4, SERINC3, BTN3A3, PAN3, PUF60, BIN3, NFE2L2, TIMP2, CDKN1B, LPGAT1, ECM1, ALDH16A1, NONO, TMEM107, MLXIPL, NRAS, MRPL9,
RAB33B, MAK16, HNMT, SMAD6, RPL29, STXBP3, BET1, TACC1, MIEF2, LMO7, IFI35, ADAMTS5, KIF22, GABRB3, BAX, MCRS1, ARGLU1, DPM3, NIPSNAP3A, DCTN6, ACLY, FAM111A, TOMM6, LAMB4, SLC37A2,
ERAP2, TAB1, OAS2, CMTM3, EPHX1, GAA, TENT5A, ZNF618, RMI2, GPR39, CLDND1, CNN2, GPSM3, PRICKLE2, SEPHS1, CDC42, NSUN4, NDUFS2, HSBP1, PRKAR1A, SERPINH1, MPZL1, MBTPS2, XPO1, CCT8,
HP1BP3, MRPL36, BIRC5, PEF1, SEPTIN2, CIAPIN1, PRDX2, ZNF512, MCCC2, USP13, ZNF714, USP9Y, RWDD3, PPM1F, TIMELESS, LASP1, REEP4, IPO5, BORA, HNRNPDL, TLCD3A, COL5A1, THY1, CLPP, GGT7,
RARB, DCBLD2, TWIST2, WDR18, SLC71A2, DERL2, NDUFA9, UBAP2L, CHMP1A, NRP2, KXD1, ARL2BP, NDST1, CYB561D1, DNAJB14, ABHD16A, PSMD7, PPP1R14B, TUSC1, NAA20, CFAP97, FOXM1, DDX39A, CENPB, CDS2,
FIRRM, UBE2G2, DRAM1, ZBED11, IL15RA, GSTO1, RPS14, TUBGCP3, ALDH3B1, NNMT, SRSF5, MLLT11, TGFB1I1, RBM48, MTDH, FCGRT, LOX, ATP6V0E1, SEMA3C, CTSF, HHIPL2, FDFT1, BCL2L13, WASHC3, MMP14,
MMP12, COPS7A, RHNO1, RAB34, RBM26, CLSTN2, KEAP1, PSMB3, ATP8B2, M6PR, PLOD3, TRHDE, SRR, AK3, SIL1, PTMA, NELFCD, EPHA5, RCN1, HIPK2, AGPS, TMCO4, SRSF7, AKAP8, FJX1,
MTERF1, TFPI, SESTD1, ATXN10, KLHL42, CLIP4, APOBEC3B, HMGN2, RCCD1, CIAO2A, MESD, GYPC, CEMIP, G0S2, DHRS4, SKIC8, RBFOX2, PXMP2, AP5S1, ZBTB1, ARHGAP9, RPL26L1, HLA-F, FDPS, CRTAP,
HIGD2A, PPP5C, SLC7A11, HDGFL3, PSRC1, FANCA, CSDE1, DEGS1, TBXAS1, DUS3L, MED24, CASD1, COLEC12, NRP1, ADSL, UBA3, C8orf58, TRIP6, TFDP1, CHRM2, DIPK1A, SMARCB1, SMIM26, RPL6, RPL21,
SERBP1, KIF4A, MTUS1, FLOT1, LDHA, ANXA1, XAF1, COLGALT1, GDNF, PRDX5, PLOD2, IL6ST, WDR6, KIF23, PPIH, HERC3, TMED4, GANAB, STMP1, SLC1A1, GBE1, DOCK7, DHX35, UBXN8, ORAI3,
ATL3, SURF4, STARD3, PLK4, PRTFDC1, PSMA5, NEIL3, BECN1, ARFGAP2, PNISR, KIAA0930, FADS2, SEC14L2, FBN2, MDFIC, SLC71A1, HMBS, DCTD, TLR4, FBLN7, OCIAD1, DPEP3, CNTNAP3, TOP2A, GFRA1,
COPZ2, TIA1, EVA1A, CCNE2, ZNF76, RAB27A, SMIM3, XBP1, CTSB, KYNU, THOC6, SRPX, MRPL57, PSMB9, DBF4, RBPMS, HJURP, TXNRD2, COA6, COG4, MOV10, PTPRK, SYNGAP1, MRPL24, SNU13,
MGAT4B, MCFD2, DAZAP2, NDUFS3, CTDSP1, SLC2A1, FASTK, FTL, MPDU1, COMT, CMTM6, LEPROT, DDR2, UXT, ARLN, PDGFD, ACO2, BTN3A1, DTYMK, KPNB1, SNX17, PCED1A, PRMT2, ATP5PO, STING1,
SIPA1L2, SCARF2, COPA, KIF11, CTDSPL, MED16, MTHFD1, EDIL3, IAH1, NPPC, SETD7, UBTF, GTF2I, PATZ1, SLC19A1, POLDIP2, SPCS1, IL4R, KIF20A, ACAD10, BAMBI, ADAM12, MTSS2, PIGT, LRRC41,
MCM4, VAV3, YWHAZ, ZFY, SPARC, LAMTOR1, RBM12, RWDD2B, TANGO6, FAM20C, KIF15, MRPL15, PDS5B, PGM5, DSN1, TSKU, BLVRB, KIT, EWSR1, ARPC4-TTLL3, ERH, FBXO7, IFITM1, TMEM243, TAX1BP3,
LMNB1, FZD2, PBRM1, SMURF2, APEX1, SNRPE, CIRBP, TMPO, CPEB2, GLT8D2, DARS2, PARK7, TUBA1B, PCDHGC3, RHOBTB3, NCAPH, CCNB1, SLC5A3, MMP19, TRAM1, ACSL5, TUG1, LAPTM5, GBP2, UHRF1,
TNPO2, SMARCD2, SHCBP1, GALNT15, PLAT, RANGRF, PLSCR4, ZC3H7B, NMT1, CYTH2, GNG2, DHRSX, EMP1, SLC6A6, SUCLA2, SLC3A2, RNASEL, ILF3, APOL3, CES2, DNAJC22, MAGED2, MLKL, CSNK1D, CYB561,
CMBL, BICC1, EDEM2, SLC12A8, CCDC12, TRIM14, SHMT2, NUDT21, PKM, KCTD15, COA3, ABCC3, PTPRG, COL6A3, TAGLN2, TCF7L2, MSN, STMN1, TOMM7, PHLPP2, NBR1, COX4I1, C1orf216, TUSC3, TXN2,
AP2S1, SPART, GATD3, NINJ1, RPN2, NUP85, FRY, DEK, MEPCE, CASP4, HDHD5, DELE1, SHISAL1, AGK, CCNI, CYB5D2, NUDT3, TOR1AIP1, LITAF, SCML1, HLA-DPA1, SYCP2, USP22, ADAM9, GTF3A,
BTN3A2, YBX3, NREP, GPC1, ZWINT, UBE2C, PLEKHJ1, RPSA, ABCC4, APOL6, AIMP1, ARHGEF1, LSM4, DEPDC1, MRPL51, DDX60, AP2M1, H2AZ2, FBLIM1, MOGAT1, LSM3, STAP2, PITX1, NAE1, EMP3,
PTN, EBPL, TMUB2, ITGA8, MVP, SEC13, ACTR3, ATP1A4, PANK4, RBBP4, MED4, SZRD1, OSMR, POLDIP3, SSRP1, SLC20A2, RPS27, INTS14, EPHA4, P3H1, MAGOHB, ZNF207, PSMB8, C1GALT1C1, GLB1,
TSPO, PCDH18, TMEM52B, TOR3A, TRIM22, CYP27A1, PLEKHA6, NRN1, F2RL2, SEMA6D, CDH13, FOXF2, GNG12, CNOT8, ENTPD4, COA5, MAT2B, DNPEP, SPTLC3, HSD17B2, TRIM38, IFRD2, TTLL12, KPNA2, CERS2,
PLSCR1, TNS3, TOMM22, PFKL, FKBP10, ADH5, RAN, EIF4ENIF1, RNASE3, TET2, TOMM34, PET100, PTPRA, NTPCR, UBAC2, MATR3, PSMC5, NEXN, SLC16A6, FAM171A1, TRAPPC1, LSM1, HYAL2, CCDC25, DDB1,
TARBP2, HINT1, KIFC1, MAN1B1, MANBAL, KIF18B, SPG7, HLCS, GSDMD, UGDH, TMEM158, C2CD2, KIF14, ZMYND11, IFNGR2, POGLUT3, MBNL1, BCAT2, SEPTIN8, UBE2L3, ITFG1, RPL9, RBX1, CDC20, CARD8,
HNRNPH1, PSMG2, KLHL22, NR2F1, TXNRD1, EIF2S2, HDGF, DDX56, C1RL, GET3, ANKRD44, SACK1D, MCPH1, SOAT2, ALDH2, TBC1D2, PAPSS1, VPS52, SEC14L3, SLC2A10, ENG, CSE1L, MYOF, ZMYND8, NOB1,
PSKH1, ATP5PF, COMMD6, STMN3, MPHOSPH6, IARS1, COQ9, TMEM59, TRIM16, IFT25, ENO1, MYCBP2, PIGU, BUB1B, IGF2BP3, PON2, PPP2R1A, EIF3E, NME1-NME2, RMDN1, PHF23, MARCKS, RFTN1, CTSO, UNKL,
THBS1, PARP4, GART, SMARCE1, SORD, CDH6, COX7C, SENP3, POLR2F, RNF7, SHISA5, DUSP3, ABCB10, PHF5A, SLC47A2, SAE1, RBMS3, RBM5, TSEN15, ZNF395, HMGXB4, ARF1, KCNMA1, VPS36, WASHC5,
ANXA8L1, IFITM2, ZBED8, PTGR1, GEMIN6, MTCH1, RCC2, CADM1, IFITM10, RPS11, PHETA2, CSTF1, ITPA, PPT1, SLC35H1, C1QBP, PARVB, SCFD2, ZBTB38, HMGB2, APOL1, COL8A1, TOE1, CDC25B, NFKB1,
BCLAF1, FBXL3, HPS4, HRNR, POMK, CUL3, F2R, PSMB7, CEP41, RPL27, EIF4A1, MCM7, NR1H2, MAGI1, KIF2C, ALDH3A2, GAS6, ANP32B, E2F4, PAFAH2, IFI16, ESD, NDUFV2, AIMP2, CRMP1,
NDUFA13, PDHB, HNRNPA1, RNF170, XPO7, MRPL45, AGPAT3, PRNP, SNRPG, PCNA, DCAF7, PGM1, SRD5A1, MAP3K20, TVP23B, SARAF, MID1IP1, PSMB10, RIN2, RXRB, ZBTB2, TMA7, TPT1, KCTD12, TXNIP,
TRIM21, DHX9, GNG11, HERC6, DAAM2, EHD2, ELP6, MRPL16, ADAMTS2, CCDC9B, NSMCE1, SUSD2, AIFM2, COASY, C1S, CDC27, CENPQ, SGCE, NECTIN3, S100A6, TMEM223, GSR, PHF19, TLR3, XRN2,
NYAP2, OXLD1, STEAP3, TYMS, ZEB2, MTCH2, PTGFRN, GBA1, RNF145, CHMP7, GTSE1, LOXL1, RPS8, VAMP5, ING4, RAB5IF, BARD1, RNF103-CHMP3, DEMA1, NUP160, ALG8, TNNC1, CD163L1, ATL1, HLA-B,
CDKN2B, COMMD10, ZDHHC12, MOB3C, KDELR3, OPN3, GNB4, WARS2, MASP1, NID2, ARL6IP5, PRKD2, MCM3AP, HNRNPA3, FOSL1, TLK1, SMAD3, PTGFR, MTAP, FLII, BRD8, TCAF1, NDUFA6, BCAR3, RPL7A,
SLC35D1, MLH1, SNRPB, SGSH, UFC1, EXOSC8, ANGPTL2, CEP20, VDAC3, SNRPC, IGFBP7, SNX5, SRGN, TPM1, BACE1, ANLN, N4BP2L2, SPAG5, ZCCHC3, LY6E, PPIL1, HLA-DRB1, ARMC6, AP1S1, VPS50,
PLPP5, KCNE4, SRP9, ATP5MC3, GSTK1, IDH3B, NR3C1, HNRNPM, GATB, RFC3, RRP7A, ERMAP, UQCR11, NAV3, LYPD1, TCERG1, ALPK1, UBE2L6, MMD, ITGA4, WNT5A, CCDC117, BTBD2, MBNL3, KCNN4,
CCT5, FANCI, CENPN, HLA-A, TKT, SAMM50, PPP4R3B, SRSF4, C8orf33, MRPL30, GUCD1, ZNF532, MEAK7, SLC16A2, LIX1L, SPNS1, TM2D1, TRIB2, RPS27L, KRCC1, SELENOP, RBL2, RCBTB2, RBMS1, FZD1,
NUCKS1, RFT1, IGFBP3, TMEM43, LSM7, SLC20A1, CARD6, F3, CD63, HMGB1, TALDO1, PHKB, ACVRL1, NTN4, LAMB3, BEX3, STAG2, PCBP1, FAM32A, HMMR, POLR3D, HNRNPL, PM20D1, RAD23A, BACE2,
CST3, RACGAP1, TIMP3, SERPINB8, COL4A2, PSMB6, PSMA4, B4GALNT1, RAB1B, GTPBP6, CAV1, UQCC1, IRX2, PIMREG, FZD7, DCAF8, REEP5, SLC43A3, NCSTN, CAPRIN1, CROT, SLC39A1, NQO1, U2AF1, PLAAT4,
RPL15, OLFM1, HNRNPA2B1, MYO19, HLA-C, MAD2L1, EIF3L, SECTM1, ITM2B, GAPDH, APBA2, GABPA, SV2A, GPAT4, CDCA8, VANGL1, DHFR, CTNNB1, TEX264, HDAC7, LEF1, SPATC1L, RAD51AP1, SRSF1, NCBP2AS2,
BRK1, FAM133B, EXOSC6, AKR1B15, C1QTNF6, DPH1, DYRK1A, TLE4, STRA6, ETFB, WDR82, CDK5RAP3, NFIX, GBP1, CCDC80, ADGRA3, TBX3, NIP7, NDUFB2, GSDME, GLT8D1, ADAMTS12, SP100, AUP1, IL10RB,
AKR1C3, IGFBP4, NR1H3, LOXL2, RAD21, CHPF2, C11orf58, RBBP7, LANCL2, RPS4Y1, ELAC2, PLEKHA2, RAB7B, TMEM109, GABRA2, U2AF2, RARG, JRK, PLPBP, CBX3, CDK15, DERA, CYBRD1, TFRC, PSMC2,
ITCH, ATP5MF, ZNF521, KARS1, NRSN2, APH1A, TRIM6-TRIM34, ARNT2, ERAP1, MCM5, P4HA2, AXL, APOLD1, METTL4, REEP3, RPL35, B4GAT1, EPM2AIP1, BANF1, VEGFC, COMMD4, ELOVL6, DDOST, CPT1C, RUNX2,
LIMCH1, S1PR3, DUS2, ITM2C, TGFB2, TMEM165, TMEM203, ANXA2, SERPINE2, LRFN4, TNFRSF11B, LTBR, LHFPL6, TNFRSF1A, CKAP4, ENTPD6, COL16A1, TEF, CPZ, IFITM3, SRC, DGLUCY, DDHD2, RPL17-C18orf32, PDGFRB,
CXXC5, MRPS18B, LYPLA2, RCC1L, PSMD1, CMPK1, PIGK, ADI1, RRAGA, MRPL41, PRP4K, ZFP91, TCTA, CHMP6, IRF2

Gene list: GSE142210 9 V 0 PANOBINOSTAT HUMAN
Study: GSE142210
